BRD-A76528577_-666_A375_6.0_h_10.0_um
Homo sapiens, Harmonizome dataset LINCS L1000 CMAP Signatures of Differentially Expressed Genes for Small Molecules

Set type: small molecule perturbation
Association: gene-small molecule associations by differential expression of gene following small molecule perturbation
Measurement: gene expression by L1000 assay

Increased expression (38):
1060P11.3, ADRB2, ATF3, BIRC2, CD55, CHIC2, CXCL8, DHRS9, DUSP10, F3, FHL2, GADD45B, GPRC5A, IGFBP3, JUN, KLF4, KLF6, LAMB3, MAFF, MGLL, MMP10, MYC, PDGFA, PLAT, PPP1R15A,
RBP1, RGS2, RGS4, RRP12, SAMD4A, SCG5, SIK1, SINHCAF, SLC7A1, SLPI, TFPI2, TGFB2, WT1

Decreased expression (5):
- CCNE2 (cyclin E2)
- CCL5 (C-C motif chemokine ligand 5)
- CPD (carboxypeptidase D)
- DDIT4 (DNA damage inducible transcript 4)
- HSPA1A (heat shock protein family A (Hsp70) member 1A)
